BECN1
Homo sapiens, Harmonizome dataset LINCS L1000 CMAP CRISPR Knockout Consensus Signatures

beclin 1, autophagy related. Beclin-1 participates in the regulation of autophagy and has an important role in development, tumorigenesis, and neurodegeneration (Zhong et al., 2009 [PubMed 19270693]).[supplied by OMIM, Jul 2010] (NCBI Entrez Gene Database, 8678)

Link: https://ncbi.nlm.nih.gov/gene/8678
Set type: gene perturbation
Association: gene-gene associations by differential expression of gene A following perturbation of gene B
Measurement: gene expression by L1000 assay

Increased expression (250):
GAPDH, KIF20A, CXCL14, BEX1, MAP7, TMT1A, CTSZ, XPO7, TNFAIP6, NPTX2, ASPN, MGP, THBS4, IMPA2, TIMM22, COL2A1, OLFM1, LGALS13, SOX11, MYBL1, RGS5, CASP2, LYZ, CEBPA, HOXC6,
CPVL, TYROBP, IGFBP5, PGAP1, ANPEP, CD320, ASPM, COL11A1, CENPF, ALDH2, HELLS, CGA, AGPAT5, ARL6IP1, MDFIC, FBN2, RXRA, FBP1, IARS2, PLOD2, SCD, FGFR3, CRIP2, LGALS1, RAB4A,
GNAQ, PCK1, ZMIZ1, PRC1, CCR2, RNF130, LAMP5, CDH2, ZCCHC14, TMSB15A, CA2, TFDP1, TGFBI, TMEM109, VANGL1, ANXA5, DLGAP5, NKX2-2, PTPRE, HNRNPAB, RNASE2, SDC2, PRDX2, PTTG1, IRX5,
CXCR4, PPP1R1A, ST3GAL6, KIF23, GAS1, PLSCR4, GTSE1, PBK, TIMP4, KIF15, HOXA5, SGCG, PGD, ANGPTL2, NEMP1, LRRC15, B3GALNT1, YTHDF1, XYLT1, SRC, CDKN3, FOXM1, KIF14, HNRNPA2B1, HNRNPL,
BGN, PLCB3, HAPLN1, FZD5, PRR11, CNPY3, CGRRF1, SLCO4A1, DNMT3B, POLR2D, RET, FAM120A, ELANE, COMP, INSIG1, LYN, MEN1, LAPTM5, PPT1, PTPRD, SSBP2, COL9A3, DCHS1, ENPP1, LDOC1,
ZNF160, HMGN5, HMGB3, LMNB1, MT1M, HNRNPD, CREG1, TNS3, KRT20, TMEM255A, IL13RA2, SLC26A2, PLA2G2A, ZNF721, FRS2, OLFML2B, PIMREG, WDR6, NCAPD3, LIN28A, SUSD5, RAD21, MTA1, RBM34, TROAP,
APOA2, GLIPR1, CCKBR, URB2, MMP3, MATN2, CDKN2C, CCR1, ICMT, OIP5, LRP8, LGR4, EMP2, SPC25, ID1, KCNN2, PAX6, NDUFB4, MPPED2, NCAPG2, LARS1, FXYD6, PDGFRL, LOXL2, VPS28,
ABCC3, MAFB, VASH1, NOTCH2NLA, PTBP1, ETS2, BCHE, TPX2, MTMR9, DNMT1, REG1B, NEIL3, TIMELESS, SPRY4, EMP3, ANXA10, TOR1A, SUMO3, TMX1, ANKRD11, CSPG5, SPAG5, CIT, BRD3, PKIA,
TSPO, APH1A, S100A4, ADGRF5, FBXO5, L1TD1, ARHGEF40, FBXW12, CEP55, FAT4, NELL1, NSD2, PLXNA2, NQO2, KIF11, MSN, ZNF423, SHOX2, SRPRA, THBD, FOXF1, NANOG, CYP2C18, HNRNPK, SALL1,
CENPE, CDCA3, ADGRA3, ACTB, APLP2, SLC19A1, KIF18A, GNA11, PRKAR2B, PRRX1, TRIM9, SRP9, ISYNA1, ARHGAP11A, DDX39A, CSGALNACT1, VCL, MRPL42, MMP15, OMD, PTPRZ1, GLB1, NDUFC1, MPHOSPH9, CD300A

Decreased expression (249):
BECN1, LCN2, HSPA1A, LTF, BIK, KRT14, WFDC2, CXCL13, ADAMTS1, CFB, H1-2, IFI27, TACSTD2, HSPB1, TGM2, RHOB, HSPH1, KLHL24, FEZ1, HSPA2, KRT15, CAPN3, FXYD3, ISG20, SLPI,
MME, KLK10, OPTN, MMP1, KLK11, POU2AF1, EXT1, SCGB2A1, ATF3, HERC6, LY75, FGB, KRT17, CA12, DKK1, IRS2, AKAP12, ZBED2, LEF1, SULT1C2, ASNS, NRIP1, NT5E, JCHAIN, PTGS2,
DNAJC12, RARRES1, LXN, H2BC5, RELB, BCL2A1, GABRP, RRAGD, FGG, MMP7, ARPP19, C3, MAGEA3, COA3, RGS10, MUC16, KRT6A, DEFB1, TSC22D1, DNAJB2, TFPI2, KLK5, IER5, DNAJB1, IFI35,
CP, ALOX5AP, IL1R1, IL1B, ODC1, FOXO1, CSTA, GPRC5A, CEMIP, PLCB1, DRC9, OSBPL3, IGFBP2, CXCL8, HSPA6, PRAME, CDKN1A, TIPARP, CAST, POLDIP2, CD52, RRAS, LIMK2, CAMK2N1, ETHE1,
RASGRP1, CALB1, LIF, H2BC12, ARHGEF3, JUNB, GADD45A, NME5, JUP, APOL1, TCTA, BTG2, LY96, GPR137B, RTP4, SGK1, TBX2, DEPTOR, PAEP, AQP3, TUBA4A, SMURF2, KRT5, H2AC6, MVP,
HP, ICA1, MUC5B, CHGB, ELF3, PRSS21, ELF1, SLC25A4, ITGB4, CNOT4, C4BPA, MLPH, KRT23, SCGB1D2, CMAHP, EFHC1, MOSPD1, LAMC2, SNX11, FOSL2, TNNC1, SH3TC1, IGF2BP3, IRF6, SEMA3C,
MYRF, FOLR1, PTGDS, MXRA7, HSP90B2P, PLTP, PRPS2, IFIT1, CLDN10, IL1RN, CORO1A, SYT1, ID3, COL4A5, AKAP8L, PALLD, LAMB3, CYB5R1, EIF2AK3, CFI, EIF1AY, AMIGO2, S100P, ARMCX3, TMPRSS4,
PDZK1IP1, TP53I3, SP100, SERPINA1, IFIT3, NEDD9, MBNL2, SCEL, IFI16, SERPINB2, SLC7A1, NRCAM, C1RL, MAP1LC3B, TPD52L1, SNAI2, CRYAB, PHYH, CLDN8, PEA15, CCL20, PTP4A1, NBR1, ACOT9, ABLIM1,
PMAIP1, MID1IP1, BTG3, FN1, ITK, ITGA3, RAI14, PLA1A, CDC42EP3, BCAS4, RIPOR2, LBH, CCNA1, PTHLH, AGR2, TNNT1, TCIM, SKAP1, KLF2, MEIS2, IL6, ATF7IP, ABI1, PERP, HPRT1,
PPP1R15A, CITED2, SEMA3B, APOD, EGR3, CAPRIN2, PFKP, C1S, LIMS1, LIAS, DUSP2, DDIT3, HDAC9, H2AC8, YPEL5, NIBAN1, DIPK1A, MRPS31, IGFBP6, RFTN1, PLAAT4, AMDHD2, WASL, FGA
